Gene list: TUL-XIX029
Species: Homo sapiens
Database: Enrichr library LINCS L1000 Chem Pert Consensus Sigs
Set type: genes differentially expressed after treatment with a drug or compound
Resource: https://maayanlab.cloud/sigcom-lincs/#/Download

Up-regulated or higher (248):
A2M, ACAT2, ADAM28, ADGRG6, ADGRL2, AK4, AKAP12, AKR7A3, AKT3, ALOX5, ALOX5AP, AMIGO2, ANO1, ANOS1, ANXA10, ANXA3, ANXA5, ANXA6, APOL1, AQP1, AREG, ARG2, ARL4A, BASP1, BHLHE41,
BMP6, BSCL2, BTBD3, C1QB, C3AR1, C7, CA2, CADM1, CADPS2, CALCRL, CALD1, CAV2, CCDC6, CCL4, CCNB1, CDC42EP3, CDCA4, CDK1, CLDN10, CLEC7A, COL4A6, COQ8A, CORO1A, CPE, CRELD2,
CTSC, CTSO, CX3CL1, CX3CR1, CXCL1, CXCL3, CXCL6, CYTIP, CYTL1, DAPK1, DEFB1, DIXDC1, DKK3, DLK1, DLST, DNAJC12, DPYSL3, DUT, EIF5, ELF5, EML4, ENPEP, EPHA2, EXOC5, EXOSC10,
FABP4, FAM107A, FBLN5, FBXL5, FBXO5, FGFR1, FKBP10, FKBP1B, FKBP2, FKBP5, FXYD6, GABRP, GALNT14, GANAB, GAREM1, GASK1B, GIMAP6, GNA13, GNAI1, GOLGA8H, GPX2, GTF2I, GUCY1A1, HADH, HCLS1,
HEY1, HMGN3, HOMER1, ID1, ID4, IFT74, IL27RA, ISOC1, ITGB4, ITM2A, IVNS1ABP, JAG1, KCNJ16, KCTD12, KDM5D, KIF14, KLHL21, KRT17, KRT7, LAMC2, LIG1, LSM5, LSM8, MAF, MAP9,
MARCKS, MCL1, MCOLN1, MET, MGP, MMP10, MMP7, MPDZ, MSLN, MTMR2, MUC5AC, MXRA7, MYH11, MYRF, NADK, NAP1L3, NBL1, NBN, NBPF10, NCALD, NCAM1, NCKAP1L, NES, NFIB, NLGN4X,
NMU, NPTX2, NUAK1, OGN, OLFM4, OXTR, P3H2, PAN2, PCNA, PDGFC, PDIA3, PEG3, PELI1, PHTF1, PKIA, PLAT, PNMA1, POGLUT2, POLG2, PRKACB, PRKCA, PRTN3, PSCA, PTBP2, PTGER4,
PTHLH, PTPRN2, RAB21, RASA4, RASL11B, RASSF2, RBP1, RDX, RGCC, RGS10, RHOBTB1, RNASET2, ROBO1, RPS4Y1, RPS6KA1, RPS6KA2, RTN1, S100A11, S100A2, S100P, S1PR1, SAMSN1, SEMA3C, SERPINB5, SLPI,
SMURF2, SNX7, SPAG16, SPARC, SRGN, SRI, STAB1, STK17A, SUPV3L1, SUSD4, SYNM, TAF9B, TBC1D2B, TBL1X, TCF21, TCN1, TCTN3, TES, TESC, TFF1, TFF2, TFPI2, TGFB2, TGFBR2, THBS1,
THBS4, TIMM9, TLE4, TLR4, TM4SF4, TM6SF1, TM9SF3, TNFRSF21, TRMT5, TSPYL5, TUBB2B, TXNIP, TYROBP, U2AF1, USP46, VCAM1, VIM, VPS28, VWF, WT1, WWTR1, ZBTB10, ZW10

Down-regulated or lower (243):
MED13, TPST2, DSP, HILPDA, G0S2, TPM4, RAB25, SERPINF1, PDGFRL, CD79A, NT5E, GPNMB, IGLL1, CALM3, CRIP1, VPREB1, S100A14, AGT, ACOX2, HNRNPL, APOC1, SLC5A6, ZG16, NFIL3, DCN,
KCTD5, SPRED2, TOMM22, MAGEA1, FXYD3, PSMD10, PMP22, ZNF395, UBE3C, BDKRB1, CLCA1, MAGEA3, STC2, CEACAM6, INSIG1, PI3, CES1, UQCRC1, MEP1A, GUCA2A, ADA, ATP6V1H, KLK5, MEA1, NOX1,
PLA2G2A, MAGEA12, RGL1, HK2, ACVR1B, P4HA1, CST1, SHTN1, PPL, APOA2, LEF1, CLCN3, CDKN1A, MAP2K1, FGG, FZD5, ATP6V0E2, FGB, APOA1, SCD, DBI, PRSS8, PGGHG, WASHC4, FOLR1,
MMP11, SMAGP, ADAMDEC1, GTPBP2, PTGES, MAGEA6, OLA1, CYB5A, SLC2A3, SLC1A3, TSC22D1, GLDC, IPO13, ADIPOQ, S100A9, CNPY3, PCK2, SCGB1D2, PLIN3, NARF, JUP, SHOX2, ALDH5A1, TDRD7, SCGB2A2,
CTNNA1, STAT6, PPM1H, STK24, QPCT, PFKM, PLOD2, BAG3, DNTT, CCN3, IFITM3, ELOVL5, CEACAM7, LAMP3, XBP1, CAB39, SCGB2A1, CD177, CD9, COL5A2, MS4A12, FLG, MTA1, TMEM147, PUDP,
PCGF2, FADS1, GPRC5A, KRT20, AP2S1, NDRG1, FLOT1, IFITM2, NVL, IARS2, PITX1, TNNT1, IGF2BP3, SLC26A3, FASTKD5, HERPUD1, CEMIP, TCL1A, ECM1, CD99, MMP1, DDIT3, FN1, CA4, HOXC6,
CALML5, GDF15, CAMK2N1, LUM, SMYD3, PKM, VEGFA, LTBP1, HSPA6, HACD1, TBX3, HOXB7, DNPH1, IRF7, CFTR, CLEC11A, ADM, COL6A1, CTSK, IL7R, NPC2, SCN3A, LGALS2, PFKP, UTP18,
HMOX1, PCOLCE, SELENBP1, SATB2, VIL1, LCN2, DIO1, AGAP1, CTSZ, COL6A3, TFRC, ATF3, NUTF2, FABP1, MBOAT7, ENO2, DEPP1, CD164, CNTNAP2, LGALS8, BCL3, S100A7, CYP26B1, HACD2, FABP7,
CHI3L1, RAB13, CLDN4, NPY, PIP4K2B, FAP, FASN, ZNF91, IFI30, LPAR1, GREM1, NPRL2, MMD, SMYD2, SERPINH1, MMP9, UGP2, LAT2, CFB, AFP, S100A8, MTRR, PAX5, CST6, MPP1,
OAS1, CPM, ANKRD10, CLDN7, PACSIN3, DDIT4, IFITM1, NQO1, C3, PPIC, NRN1, IFI6, CD19, CDH1, DIPK1A, LRRC15, IDH1, EIF2S3
